Organism: Homo sapiens
Source: Harmonizome dataset LINCS L1000 CMAP Chemical Perturbation Consensus Signatures
Set type: small molecule perturbation
Association: gene-small molecule associations by differential expression of gene following small molecule perturbation
Measurement: gene expression by L1000 assay

Increased expression (225):
RNF103, SPR, RMND5A, GPRASP3, UBAP2, TUFT1, MAFB, SYNE2, SLC7A5, EPS8L3, TRIM26, CLC, CEBPB, HYOU1, PPP6R1, ZNF331, EGR3, RGS2, NAPA, NPTN, DUSP9, RPS15, COX6C, MYO5A, POF1B,
ZFAND5, ATOSB, TM9SF2, CBX4, UGDH, REEP5, ADAP1, RPL30, RPL37, DUSP8, EEIG1, MKNK2, MYO1A, PLPPR2, DMWD, PLXNA2, SCAMP5, PWWP3A, LSM14B, TSPYL2, MCOLN1, ZNF419, ATG2A, PLXNB3, MUC13,
SERINC5, BICRA, UAP1L1, NMNAT2, SLC39A14, SLC8B1, ZC3H3, RPS24, PPFIA3, EGR2, CELSR3, YTHDC1, MCL1, ING1, OR11A1, DGAT1, DNAJB1, MRTFA, C5AR1, RAB5A, KDM4A, NHLH1, TBC1D17, KLHL18, KCNB1,
MUC2, PLK3, RPL7A, R3HDM2, LPIN1, MISP, TFRC, KIAA0513, SNRK, SUSD6, TRIB1, GPR137B, APOL5, ZNF706, SPINT3, TUT7, COL11A1, ATF4, ARHGAP33, BAG3, RPL21, LGR4, PLIN4, SMPD3, RNF186,
GDPD3, RPLP1, APBB3, SERF2, MARK4, LSR, SLC3A2, NPTX2, CHCHD7, SBF1, TMEM164, PIP4K2C, RPS4X, NT5DC3, CTH, SLC12A2, RPS10, SPATA2L, HPSE, ASS1, KMT2B, HAL, JUNB, RPS18, PPP2R5B,
RPS27A, SMG7, OR3A1, NOL4, KLHL25, PIN1P1, PRDM2, SCN3B, ULK1, AAMP, NR1I2, HECA, ATRNL1, ZNF324, BAHD1, DAP, CAB39, AMPD2, EGR1, NOL3, HSPA5, MAP2, CYP51A1, ZNF473, PAPSS2,
TRIM62, SLC26A6, GCC1, CNOT3, PROSER1, BMP8A, DNTT, NDRG1, TRPM4, MED9, PPIP5K1, PABPC3, CDV3, ARHGEF11, NPIPA1, MYD88, FRAT2, SMC1A, GMDS, DPF1, GADD45B, LEFTY1, KRT85, MAP2K1, PHKG2,
MEF2D, SUPT6H, R3HDM1, GPRASP1, SRP14, CSDC2, CRYBG3, PDZD2, FOSL2, AOC2, YY1AP1, MUC3A, NFATC2IP, MKI67, PPY, PILRB, FOXO1, EIF4A3, ITPK1, RPS13, BZW2, FURIN, DNAJB12, UBE2O, SOX3,
IVD, PUS3, CHGB, PRKRIP1, GATA6, BSN, HERPUD1, FOXO4, REEP4, ERC2, IFRD1, NUP58, PAWR, PTGER3, FAM222B, TREM1, ADAMTS5, STXBP5L, RAB3GAP1, NRDC, ACSL1, PHF20L1, SND1, AKAP13, AZIN1

Decreased expression (207):
UBE2C, BCL7B, CD63, OGFOD3, PRCP, PDE6B, LPAR1, CST7, TRIM13, RPL39L, NIPSNAP2, ASB13, NIPSNAP1, WFDC2, DNPH1, CCL19, CYTL1, THAP12, OPA1, ARL2, MRPL48, PMF1, USP14, ALG8, EMID1,
MYL6B, CISD1, TOPBP1, HMGB3, DRAP1, PSMB10, ECI1, ARL6IP4, VIM, SPART, SERPINB6, HCP5, PAAF1, NUP205, IFNA6, IFIT5, ZMYM4, LMAN1L, STEAP1B, SMUG1, POLE2, KCNC3, CNGB3, DEFA6, LIMA1,
UCK2, MTMR2, MEAK7, RRAGB, CDKAL1, FZD10, EMP3, NELFE, PSMB9, ERLIN1, CCL21, ORAI3, SH2D4A, DDX52, ENOSF1, AGK, PTPN12, MRAP, COA3, PLAAT4, PHB1, SRI, PAX2, POT1, FAM50B,
ANXA7, OGFRL1, PPP2R3A, FN3KRP, SACS, SFI1, PTPRCAP, LYRM1, RBPJL, TRMT13, TAPBPL, EGFR, FCAR, GALNT7, CDC14B, CYP7B1, LSM4, PSRC1, PSMB6, TSKU, HDAC2, NME3, ECH1, DLX6, PLPP2,
DPH5, ACAP1, CDK2AP1, HAS2, VPS35L, STK39, MDK, UBA6, C3orf18, TMEM223, MPG, PSD3, CXCR6, HDDC2, COQ9, BANK1, LDHB, RNF125, SIX1, BEX4, DCHS2, ITGAL, CD40, OBP2A, MAPK9,
IL15RA, CDC7, RANBP1, LRP5L, NME4, SIGIRR, C11orf21, P3H3, WIPF1, RYK, TASOR, COPS6, PTPRM, CXCL14, CUTC, KDM8, FAM149B1, SERPINB3, PIGK, APOBEC3G, EVA1B, KIT, LGALS9, ZIC4, SLC25A24,
CRABP2, CD84, DUOX1, CXCR4, KRT33B, SIX3, HOXB7, MTMR1, SLC22A5, KAZALD1, RTP4, OSM, AFF3, MRPL17, PSMB1, OXLD1, MMP27, ARMCX2, NISCH, ZNF33B, SLFN12, TMEM185B, IGF2BP3, GSTO1, UTP25,
SCN5A, MRPL9, PSMB3, PEX7, STAT4, EFEMP2, UBL4A, NXN, MNAT1, MEOX2, ERAP1, DIMT1, ZBED5, INCENP, COX10, TNC, SIX2, HMGXB4, MRPS27, RAD51D, TNR, GALNT14, CD53, CYREN, PDLIM1,
PCBP4, RAB27A, MCRS1, NAE1, POP4, PHYH, FAM124B

Gene list: BRD-K22280519
